Organism: Homo sapiens
Source: Harmonizome dataset GEO Signatures of Differentially Expressed Genes for Viral Infections
Set type: virus perturbation
Association: gene-virus associations by differential expression of gene following viral infection
Measurement: gene expression by microarray

Increased expression (300):
GBP4, CXCL10, GNL2, OAS1, TESPA1, SP110, IFIT3, FAM120AOS, TULP2, ZBP1, MT2A, DNAH12, SPMAP1, TRIM14, SAMD9, XAF1, ZIC1, CATSPERD, IRF9, FLJ21408, TPTE2P2, TRIM22, HERC6, PCDHGA3, FAM238A,
SP140L, IFI6, DKK4, SLC12A3, SIGLEC11, FGF18, IFI44L, LOC100506544, DDR2, TMPRSS11B, LIX1, WDR75, LOC100507140, RPL12, LOC145837, RPS27A, LOC100506548, ZCCHC2, DEFB126, TSSK4, MX2, N4BP1, MYO1G, CXCL11, SAA3P,
TNFAIP2, PLSCR1, PARP12, LAT2, RSAD2, DLX1, LOC100507191, RYBP, CPLX4, ERICH2, SNX32, LOC730183, TRIM43, MUCL3, SAMHD1, LOC100130924, SSBP1, NHERF4, IFI27, PMS2P4, C1orf162, HRH4, ACSM2A, SLC38A11, IFIT2,
NOD2, NUCKS1, NXN, UBE2D3, DDX60, LDHAL6A, GAGE7, POTED, FABP2, STOML3, CPT1C, H1-6, PRPH, MEOX2, RTP4, ZNF674-AS1, AVIL, LOC100128175, CCNA1, SPDYE5, IFIT5, OTOL1, FLJ13224, CARD16, PXMP2,
FDCSP, LMOD3, BST2, HOXC8, TF, LOC100133616, CCR7, MPZ, CH25H, LOC100129291, CATSPERT, PARP14, TEX19, UMODL1-AS1, VHLL, C3orf36, RRAD, LEP, USP18, DCDC1, CCL23, LOC100130741, ZC3HAV1, IFNB1, LEAP2,
OAS2, VSIG4, GLI3, MESTIT1, JUNB, ZNF24, LOC643201, HOXC12, AMPD1, LHX5, DNAJC25, ACSS3, IFITM1, DEFA5, TMEM140, COL19A1, LEFTY2, ATOH7, TMEM31, IMPG1, LGALS9C, LAG3, SNX31, MGC2889, NEGR1,
CLEC5A, E2F7, DKKL1, DDX60L, POPDC2, SLC9B1, MX1, PDPN, RASGRP3, ITGA10, LOC728175, CCSAP, RIPOR2, KRT28, GOLGA6L6, CMC1, ARPC4-TTLL3, PCGF5, GABRA2, TAF7, CCDC62, SMR3B, ACTA1, STAT1, COL10A1,
GBP3, LVRN, LOC153546, UCN, SPDYE1, TAC3, LSM3, ISG15, HTRA4, SLC15A3, ALDH8A1, SLC25A2, PCF11, LMO2, FANCF, MT1M, TNF, PAPLN, SYNPO2L, EXOC5, KRTAP4-3, IDO2, ATP6V1G3, LAMP3, HTR2A,
FILIP1, LINC00471, LOC100131943, SNRPF, HAVCR2, CFAP68, EPSTI1, EDN1, TMEM192, ABI3BP, KCNA2, HERC5, RSPH10B, FGFBP2, CLPSL2, OOEP, APOL6, COX6A2, LOC414300, CBX3, ISG20, SHFL, RFFL, SERINC4, SPATA31G1,
CLDND2, SAMD9L, LOC401098, INSL5, FAP, MATN4, LYRM2, ERCC6L2-AS1, MYH8, SLC1A2, CD69, RFPL2, TSLIG3B, IQUB, S100Z, DTX3L, JAKMIP2, USP41P, KLF10, ATP5ME, IFIT1, PTGER3, ETV7, TMEM209, LIMS3-LOC440895,
EXOC3L4, IFIH1, RIPK2, ADCY10, DAZL, CARINH, OR52K3P, C10orf67, IL12A, PDLIM5, TMSB15B, CCL5, STRC, TPH2, AFM, FPR1, SERTAD4BP, CYYR1, C9orf153, GUCY2F, LOC727820, SAG, PHF11, PRO1483, CP,
ABCG8, TLK2, DNAH17, MXD1, MRPL33, DLC1, PGCKA1, BATF2, PHLDA1, LINC02880, TAFA4, SLC13A3, WNK4, TRMT9B, SCGB1C1, RIGI, RPL37A, CISD1, TUBD1, SYT6, OSM, IDO1, CHRDL1, TEKTL1, SIX1

Decreased expression (300):
KCNK10, ZNF282, NFIL3, MAMDC4, PLXDC2, RNF144B, HOXC10, EIF2AK4, GNAO1, PEX11B, PDHA1, SEMA3D, ZNF227, CHTOP, SUFU, IL10, TEX35, CELSR2, FCGR2A, MAPKAPK5, DOCK4, FUT2, ZMIZ1, LOC100499194, ORAI3,
XKR5, WBP1L, STX11, TMEM101, UGT3A2, PKP1, TIMM23, ARID5B, ATP2B4, CYGB, LOXL2, PMEPA1, EPN3, B4GALT3, FBXL9P, ADCY7, CYB5R5, DUSP13B, LAYN, SERPIND1, LOC100507217, GRM7, TNFRSF1A, CDH17, PACS2,
IL18BP, OR2C3, TPPP2, MBOAT1, PIP5KL1, TTLL5, PPP1R9A, STXBP1, EIF4H, HSF5, SOHLH1, RTL5, SEPHS1, SPON1, SH3RF3-AS1, C1orf87, ATG4B, MYO7B, CDHR3, FXYD6, TMEM139, ADAMTS5, LINC00221, COL15A1, ARHGAP21,
TMEM132C, MRPS24, MACC1, ADAT3, TSPAN7, MOV10L1, REM1, TMC2, MAGEC1, KALRN, TECTA, DDI1, CHMP6, PKP4, ECHDC3, ZNF207, KLRK1, CYLC1, FAT1, GORASP1, ATXN10, CEACAM5, RUNX2, WSCD2, GFRA1,
PRR15L, MORN3, GGT2P, KASH5, GPRC5C, GAB2, GCH1, HBB, SCNN1G, GIMAP6, CXCL12, LINC00670, NKAIN2, GJB5, FUCA2, B4GALT1, ZNF697, ECT2, SLC16A13, DCUN1D2, TNS1, CYSLTR2, KRTAP13-3, PFN1, ADGRA3,
MYO5A, ARRB1, CDC14B, SSBP3, WDR90, RALGAPB, MELTF, P4HA2, CARNS1, ANXA9, LSAMP, DIO1, COQ8A, KIAA0513, NYNRIN, TRPS1, THSD4, IGBP1, TAFA2, CNNM2, ZNF181, CTNNB1, KCNJ12, DISP3, HUS1B,
PDCD6IP, PLIN5, WDR64, KITLG, OLFML3, CIC, SPATA12, SASH1, IL40, SCN1A, MYT1, OR1C1, SLC34A2, ZSCAN12, BPIFB3, SON, CAMK2G, EPRS1, CDR2, FOLR3, MAST1, SERPINB4, VGLL2, ZNF490, RAP1GAP2,
DDX39B, POU1F1, OSR2, BLCAP, DNAH7, LINC00615, PCDH20, ARHGAP6, HLA-DQA1, CCDC158, MLN, MMACHC, XDH, SCN7A, PRKAB1, GJA3, SENP2, CD37, TOMM70, BACH2, HS6ST1, RTL6, AGBL4, LANCL2, SFT2D3,
FLAD1, TRIM9, KLHL3, MIER3, TMEM88, PIK3C2A, CLCN6, MRAP2, LY6K, PDK2, CA5BP1, NTN1, DSG4, IL31RA, CRAMP1, ACTL7B, SRGAP3, LOC100286922, SMARCA2, TTLL11, SESTD1, EPAS1, ZDHHC19, USHBP1, CORIN,
LILRA5, OCLM, FSTL1, DLG5, OR7D2, LOC100507022, ARHGAP9, NUDT3, TBC1D13, ATP6V0B, CDH10, CLVS1, SRPRA, SLC15A1, MLPH, TTTY10, KCNJ11, KLHL5, NISCH, CROCC, RNF19A, ARMH4, BMP6, KIR2DS4, AHCYL2,
MPZL1, UST, ZDHHC16, FGF21, AQP9, EFR3B, HYDIN, MATN1-AS1, GRAMD4, HUS1, DHX40, ABCA6, UQCRFS1, SP2, MMP12, PEX5, DTX1, ANLN, PKDCC, KCNA5, NRDC, MED25, POLR2B, MRRF, TTC9,
CAMK1D, NPY5R, EEF2K, STAU1, CAMK2B, SYVN1, RAB2B, LRTOMT, EHHADH, NECTIN1, ZNF623, GFM1, MYO9B, PWWP3B, OR51B4, TRAPPC4, PON1, SYT16, BMP8A, ZMAT3, SLC7A9, FAM171A1, LOC284412, GLS, KLHDC3

Gene list: A-Netherlands-602-2009(H1N1)_18Hour_None_GSE40844
Study: GSE40844
Link: http://www.ncbi.nlm.nih.gov/geo/query/acc.cgi?acc=GSE40844
